# IFI6

Organism: Homo sapiens
Source: Harmonizome dataset LINCS L1000 CMAP CRISPR Knockout Consensus Signatures
Set type: gene perturbation
Association: gene-gene associations by differential expression of gene A following perturbation of gene B
Measurement: gene expression by L1000 assay

interferon, alpha-inducible protein 6. This gene was first identified as one of the many genes induced by interferon. The encoded protein may play a critical role in the regulation of apoptosis. A minisatellite that consists of 26 repeats of a 12 nucleotide repeating element resembling the mammalian splice donor consensus sequence begins near the end of the second exon. Alternatively spliced transcript variants that encode different isoforms by using the two downstream repeat units as splice donor sites have been described. [provided by RefSeq, Jul 2008] (NCBI Entrez Gene Database, 2537)

Increased expression (249):
CDC20, HMGCS1, WASHC4, ADO, TMEM158, SC5D, ALB, PROM1, GPX3, RNPS1, LCN2, CD52, VTCN1, HS2ST1, CRISP3, CLGN, COL10A1, NMU, AOX1, IKZF1, DPYD, ODC1, CRIP2, LPIN1, FST,
NUDT9, SORL1, NPM3, SERPINA7, CCL15, NEAT1, SH3TC1, NIBAN1, POLR2D, THBS2, AHSG, PMM2, STEAP1, CRISPLD2, H1-0, POLR2I, NPY, GLS, PLXNB2, CD9, IDI1, APOA1, PPP1R3C, CRP, IGFBP1,
MAGEA3, SLC1A1, IL7R, APOB, ALDH1A1, TSPYL5, TIMM22, COMP, F5, SMARCA1, PDGFRL, DHCR7, MAT2A, PPP1CB, CILP, PLSCR3, XPO7, DNTT, GABRP, UCHL3, MYBL1, G6PD, CSRP2, GUCY1A1, APOH,
CYP1B1, ANXA6, MAP7, LTF, AMBP, CD40, PPL, ICAM2, ESD, CCN5, ALDH2, ADIPOR2, COBLL1, PFKL, LYL1, APOA2, MSMB, NRGN, PPP4C, MMP7, GLOD4, IDH2, GNAO1, VNN1, DHCR24,
PACSIN2, AZGP1, ANPEP, ATP6V0D1, STK39, DDAH1, H2AX, TRMT112, ELP5, RRAGA, SFRP4, AFP, CRELD2, TST, CPVL, CSGALNACT1, IFITM3, CPE, MT1HL1, MBOAT2, ZCCHC14, ASGR2, TM4SF4, TMC5, GRB14,
CCL21, NXN, CARHSP1, FHL1, VCAN, VPREB3, CD79A, BGN, C6, TCF7L1, PSME4, KCNK3, SAA4, TCL1A, TSPYL4, PAN2, MS4A1, ZBTB18, MSMO1, CASP2, NUSAP1, TMPRSS4, KYNU, TM7SF2, ESPL1,
MB, CAMKK2, PRPF19, PON1, CTNND1, BLNK, U2AF1, IGF2BP3, TRIB3, COL4A3, NSDHL, HHEX, YME1L1, FADS3, PCP4, PHYH, PLA2G7, IMPA2, TMT1A, LGALS1, STAT4, SRP54, ZNF185, NPC2, CYRIA,
HOOK2, SERBP1, GPSM2, TMSB15A, JAK1, CRNN, FSD1, APMAP, EPCAM, ACAT2, SFRP1, ARRB2, GLUL, DLK1, MRPS16, ACP5, LRRC15, ACTA1, RAP1GAP2, CIAO3, SPOCK1, BIRC5, UGT2B4, ARL6IP1, MPST,
ASGR1, PIMREG, NPTX2, SCG5, CYTH1, SLC19A2, FGG, DPP4, ADK, PTTG1, TACSTD2, DCXR, TNFSF4, PDLIM5, CIB1, ACSM3, PEG10, SCEL, TAF15, SOAT1, KLRB1, PCSK1N, EN1, GAS1, ELN,
GNMT, WTAP, HPN, IGFBP6, GNG11, NRBP1, CD79B, CYB5R3, TSPAN4, PRKD3, COPE, LDOC1, CEP15, FGB, PRC1, PRELP, GCAT, PLK1, GAMT, ITIH3, DLGAP5, UBE2I, PXDN, TGFBI

Decreased expression (248):
HSPB1, WDR7, CA2, SLC26A2, CA12, CTSG, MATN2, BEX1, RNASE3, SCD5, SPRED2, MECOM, GPM6B, FCGBP, GRIA2, CLC, PLAT, SRGN, AZU1, LSM5, CCNA1, JAG1, PTGS2, RBM34, CLIC5,
TNS3, SLC30A1, AOC1, MYOF, GRAMD2B, MPPED2, PLTP, RNASE2, SATB2, ALOX5AP, EGLN3, NR4A2, EDN3, HSPB8, TXLNA, ARHGEF3, ADIRF, SELENOP, PTCH1, UCP2, KRT20, FOSB, OPHN1, FNDC3B, SYBU,
TPBG, SEMA6A, SPRY2, CST7, ANXA1, PLAUR, RXYLT1, MS4A3, CPA3, SERPINA1, GPM6A, ABCG1, ZG16, SLC75A1, MSX1, GMFG, TAC1, IFI27, ELANE, MS4A12, FOXF1, ABCG2, DST, PLP1, CA4,
TSPAN7, HSD11B2, SNAI2, TUBB2B, SYT1, MAB21L2, BHLHE41, MED1, TFRC, SCGB2A1, HBEGF, TFF3, TNFSF10, AKAP8, ITM2A, PFDN4, SETBP1, FXYD3, RHOBTB3, SEL1L3, CHD7, RGS1, SLC39A8, HEY1, TLR4,
ASXL2, ZNF264, AIM2, MXI1, MID1, CXCL8, DHRS11, KBTBD11, FGFR1, RGCC, IL6R, KLF5, FBN2, JCHAIN, CFD, MAN2A1, STOM, CDH17, TSC22D1, SUCLG2, SST, S100A2, PPP2R2B, PBX1, MMP12,
AMIGO2, TCN1, KLF4, PLPP3, ZNF652, CEACAM1, BTBD3, SLC26A3, FUT8, ACKR3, CLCA1, BCAS1, VAMP1, DACH1, MAP2K6, FLT1, TMEM176B, RCAN1, CST1, GRB7, EGR3, SFN, SLCO2B1, LGALS3BP, CNOT4,
GSDMB, WARS1, ZMAT3, ATP1A2, PRTN3, ABCA1, SCNN1A, PRG2, KDR, DYNC1I1, ANO1, CLEC2B, CARMIL1, TPSAB1, MEIS1, ACSL5, UGT2B17, ZBTB38, UQCR11, NES, KDM5D, PLCE1, PMP2, FRZB, AQP3,
PLCB1, FCGRT, RPS6KA5, ASNS, MEP1A, CEACAM5, WFDC1, AMPH, CYP2J2, TSPAN1, FIS1, RREB1, ERBIN, FABP5, TXNL1, RAB9A, CHP2, CXCL14, CNTNAP2, PHIP, PON2, BMP4, S100P, TRIP6, ADAM10,
NOTCH3, ZC3HAV1, PDHX, LIF, LYST, ITM2C, ELL2, COL21A1, FOXJ3, NXPE4, BTG3, SIK1, ATF3, RBBP7, STMN2, CEACAM7, ADAMDEC1, RBFA, PRKDC, CLCA4, HPGD, ZEB2, OLFML3, TCTN2, HERPUD1,
LEPROT, NDRG1, MMP1, NRN1, NTRK2, RPRD2, ASPA, DEFB4A, GOLM1, PTGES, DCHS1, ERBB4, KRT6A, ID4, CTNNA1, GAD1, TNFRSF17, MARCHF3, HOXB7, ZMYND8, KIF5B, MEG3, HGF

Link: https://ncbi.nlm.nih.gov/gene/2537
